Set: Rat femur 8 weeks vs 54 weeks GDS509 aging:265
Species: Rattus norvegicus
Database: Enrichr library Aging Perturbations from GEO
Study: GDS509
Set type: genes differentially expressed between older and younger samples
Resource: http://www.ncbi.nlm.nih.gov/geo/

Up-regulated or higher (389):
Acan, Acta2, Actc1, Actg1, Actn2, Aebp1, Ahnak, Ak3, Akr1a1, Anapc5, Ankrd1, Anxa1, Anxa2, Anxa5, Anxa6, Ap1s1, Apoe, App, Aqp1, Arf4, Arl1, Arpc1b, Arsb, Asb2, Aspn,
Atp2a2, Atp5mc2, Atp6ap1, Atp6v1a, Atp6v1c1, Atp6v1d, Atp6v1f, Auh, B2m, Bclaf1, Bgn, Bin1, Bsg, C1qtnf6, C1r, C1s, C4b, Calm1, Calm2, Calr, Canx, Capg, Capn2, Capn6, Capza1,
Capza2, Cav1, Cavin3, Cct3, Cd151, Cd59b, Cd63, Cd81, Cd9, Cdc42, Chrna1, Clta, Cltc, Clu, Cnn3, Col12a1, Col15a1, Col1a2, Col3a1, Col5a1, Col5a2, Comp, Copz2, Cpd, Crabp2,
Crispld2, Crtap, Cryab, Csde1, Csrp1, Csrp2, Csrp3, Ctsb, Ctsd, Ctsl, Ctss, Cxxc5, Cyb5r3, Dab2, Dcaf6, Dcakd, Dclk1, Dcn, Ddah1, Ddx3x, Des, Dlk1, Dynll1, Edf1, Eef1a1,
Eef1g, Eef2, Egr1, Eid1, Eif3b, Eif3d, Eif4e2, Eif4g2, Elob, Eno1, Fabp4, Fabp5, Fkbp1a, Flnc, Fmod, Fn1, Fos, Foxn3, Frmd6, Fstl1, Fth1, Ftl1, G6pd, Gabarap, Gdi2,
Gnas, Gnb2, Gng10, Gng11, Gng5, Gns, Gpc1, Gpx7, Grb10, Grina, Grn, Gusb, Gyg1, H19, Hdlbp, Hikeshi, Hmgb1-ps33, HNRNPA3-PS1, Hsd11b1, Hsp90ab1, Hspa5, Hspa8, Hspb1, Ifitm10, Ifitm3,
Igf1, Igf2, Igf2r, Igfbp6, Itga7, Itgb1, Itm2b, Kank2, Klf6, Klhl41, Klk1, Lamc1, Lamp1, Lamp2, Lamtor1, Lgals1, Lgals3, Lipa, Litaf, Lmna, LOC100361259, LOC100362049, LOC100362543, Rps24l7, Rbm39,
LOC257642, Fcgr2al1, Mydgf, LOC687048, Zfp106, Rpl32l3, Rpl23a-ps20, Lox, Loxl1, Lpl, Lrrc59, Lum, Lyz2, Map1lc3a, Map1lc3b, Mfge8, Mgp, Mmp12, Mmp14, Mmp2, mt-Atp6, mt-Co1, Mt1a, Mt2, Myadm,
Mybpc1, Mycbp2, Myh3, Myh6, Myh7, Myl12a, Myl2, Myl3, Myl4, Myl6, Myl6b, Myl9, Naca, Ndrg2, Neb, Nedd4, Nexn, Nfix, Ninj1, Nme2, Npepps, Nrp1, Nucb1, Oaz1, P4ha1,
P4hb, Nupr1, Paics, Pam, Papss2, Pdlim1, Pdlim3, Pea15, Pebp1, Pfn1, Pgam1, Pgk1, Phb2, Pitpna, Plagl1, Plec, Plin2, Plod1, Plod2, Plod3, Plpp1, Pmepa1, Pmp22, Pnrc2, Postn,
Ppia, Ppp2r1a, Ppt1, Prdx1, Prdx3, Prkar1a, Prnp, Prr13, Prss35, Psmd2, Ptgfrn, Ptgir, Ptma, Ptov1, Ptp4a1, Pttg1ip, Rab10, Rab11a, Rab11fip5, Rab12, Rab5b, Rab6a, RGD1562409, Cd36l1, Rhob,
Rpl10, Rpl10a, Rpl11, Rpl12, Rpl13a, Rpl14, Rpl15, Rpl18a, Rpl19, Rpl21, Rpl22, Rpl23, Rpl24, Rpl26, Rpl27, Rpl28, Rpl29, Rpl31, Rpl35, Rpl37, Rpl41, Rpl5, Rpl7a, Rpl8, Rpl9,
Rplp0, Rplp2, Rps11, Rps12, Rps15, Rps15a, Rps18, Rps19, Rps2, Rps25, Rps26, Rps3a, Rps4x, Rps6, Rpsa, Rrad, RT1-Da, Runx1, S100a10, S100a4, Schip1, Scn1b, Sdcbp, Sdha, Sec11a,
Sec61b, Sec62, Selenop, Serinc3, Serpine1, Sgk1, Sirt2, Slc25a51, Smpx, Snrpel1, Socs3, Sparcl1, Spon1, Ssr3, Ssr4, Sult5a1, Svil, Tagln, Tars1, Tbc1d2b, Tcap, Tcn2, Tecr, Thbs4, Thy1,
Timp2, Tln1, Tmbim6, Tmed2, Tmem255b, Tmem47, Tmem59, Tmsb10, Tmsb4x, Tnc, Tnfrsf1a, Tnn, Tnni1, Tnnt2, Tnrc6b, Tor1aip1, Tpm4, Tprg1l, Tpt1, Trim54, Tsc22d1, Ttc3, Tuba1a, Tubb5, Tubb2b,
Txn2, Uba52, Use1, Uso1, Vat1, Vcp, Vim, Vmp1, Xpnpep1, Ywhab, Ywhag, Ywhah, Ywhaq, Zfp36l1

Down-regulated or lower (210):
Psap, Pcolce, Cd24, Gata1, Acadm, Rpl17, Col2a1, Prdx2, Atp2a3, Mcm6, Pabpc4, Gpx1, Cox5a, Tnni2, Stk10, Ndufv2, Mpst, Rhd, Adissp, LOC100366233, Got1, Tnnt3, Tnnc2, Uqcrc2, Cycs,
Fau, Ddx39a, Ppp1r1a, Col11a1, Rps21, Myh4, Atp5f1c, LOC501503, Cpe, mt-Nd1, Dkc1, Cox8a, Tuba1b, Hnrnpu, mt-Co2, Nup210, Mdh1, Hadha, Ckm, Kng2, Atp5po, Lgals3bp, Eno3, Mpc1, Cgref1,
Pcna, Morf4l2, Plekha1, Srsf11, Gpx3, Cst3, Pygm, Rpl17-ps1, Tpsab1, Bacc1, RT1-T24-4, Mcpt1, RT1-Cl, Hmbs, Pvalb, Ppp1cc, Cd72, Gapdh, Rps16, Arfgap2, Pcyt2, Atp6v0c, Rack1, Cbfb, Ak1,
Ndufc1, Mmp13, LOC683399, Ctsk, LOC100363434, Npm1, Tufm, Tpm1, Ndufb6, Fabp3, Dut, Aldoa, mt-Cytb, Id3, Hmgb2, Slc7a5, Casq1, Bnip3l, HBA1, Pf4, Ctse, Ndufb5, H2AFX, Ap2m1, Rps14,
Arf5, Mcpt8l2, Np4, Hbbl1, Gstm2, Gas5, Mgst3, Kctd13, Myh1, Cyc1, Pdia4, Acta1, Rps8, Col10a1, Ndufs8, Alad, Metap2, Ndufs7, LOC499355, Ctbp1, Dapk2, Atp5pb, mt-Nd4, Myl11, mt-Co3,
Tp53, Cpa3, Ndufb9, Atp5pf, Ndufb10, Atp5f1b, Ndufs6, Hbb-b1, Lypd8l1, Rpl39, Ckmt2, Plk1, Rps9, Atp2a1, Rsad2, Hnrnpk, Ubb, Pth1r, Pttg1, Serpine2, RT1-CE12, Myl1, Cox5b, LOC366772, Myh2,
Creg1, Ndufb8, Urod, Slc4a1, Bglap, Atp1b3, Alox15, Cma1, RGD1564318, Stmn1, Grm4, Emb, Atp5pd, Tgfb1, Ca2, Hadhb, Dhx9, S100a9, Igh-6, Sec31a, Tpi1, Uqcrfs1, Spp1, Nxf1, Col1a1,
Pgam2, Inpp4a, Dlst, Metrnl, Ucp2, Ratnp-3b, S100a8, H1f0, Cox7b, Alas2, Mybpc2, Slc25a4, Cox4i1, Rpl30, Chad, Lgals9, Rps17, Ptgis, Ckb, Defa5, Top2a, Btg1, Erp29, Cox8b,
Mt3, Rab11fip3, Hmgb2l2, Tuba4a, LOC499182, Cpz, Hnrnpf, RT1-A2, Rpl19l4, Cxcl14, Hba-a3
